GFI1 KO MOUSE GSE20282 CREEDSID GENE 174 DOWN
Mus musculus (genes given as human orthologs), ChEA3 benchmark signatures

Content: genes that go down after a single transcription factor is knocked out, knocked down or overexpressed (GEO study)

Genes (198):
HSPA8, CALM2, RPS27A, CCL3, TFAM, PPM1B, ETNK1, GNAI3, ZMYND8, DDX5, CGGBP1, SHISA5, EVI2B, NR4A1, CCNL1, LMO2, SERINC3, RPS4X, MPEG1, ERO1A, FOS, RPL5, DNAJB9, NEDD4, IFI44,
S100PBP, RCSD1, FLT3, ATP11B, RPL37A, RPL21, SATB1, HSPH1, MFNG, DDIT4, EPC1, EEF1A1, CCNG2, OXR1, S100A9, RMND5A, PCNA, COX7A2L, FAM13B, FOXJ3, RAMP1, GDI2, PABPC1, GBP7, PRIM1,
RPL13A, DENND5A, DNTT, SLA, RGS18, ZFAND5, SLC2A3, TSPAN32, B2M, GPRASP1, GKAP1, DAPP1, MCM6, ADNP, DOCK2, TNFAIP8, HOXA9, PLK2, TSPAN13, RPS19, UPF3B, JMJD1C, ZZZ3, GAS5, NR1I3,
TUT7, ADGRL4, TUBA1B, RPL26, ITM2B, ZC3H11A, ABHD4, PAIP2, GDI1, XIST, RPS3, RHOB, KIT, RPL39, DDX50, PARP14, CROT, RPLP0, GIMAP6, ZFP36L2, PTPRC, RPS13, RETREG1, MAST3, PPP1R15A,
NR2F6, BIRC2, MKI67, PPIL4, CAMP, MCL1, CRLF3, PDE4B, TRIM33, CD93, NBR1, PICALM, STMN1, RGS1, CYTIP, TSC22D1, DDX17, ERMAP, MYLIP, RPL3, RPS28, CD24, EGR1, EIF1, ZEB1,
ARID2, DNAJA1, NR1I4, NEAT1, MARCHF6, LTF, JAK1, HHEX, CHORDC1, CLK1, RPL9, LDHB, PISD, GABARAPL1, ACTB, RSAD2, DDX4, DNAJB4, SLC38A2, RBBP7, UBC, RGS2, HEMGN, GLTP, TCEAL9,
RPL23, LUC7L3, ARHGEF18, JUN, RPL15, KAT6A, SMIM14, RBM7, XPO7, S100A8, DUSP2, SRGN, ANKRD13A, STK17B, DENND4C, PNPLA8, EIF4A2, RPS14, WNK1, ADGRG3, ELF1, RBM43, ACADM, SARAF, ITIH5,
SNHG8, BTG1, GPBP1, BEX1, SRSF5, TPT1, PINK1, SESN1, MYCBP2, KCTD12, H2AC25, IFIH1, H3-3B, EEF1G, DNAJB1, XRCC6, IER2, RACK1, PNRC1, RIPOR2, EIF4G2, ZFP36, ATAD2B
